Set: CPC014 ASC 24H-s1095-10.0
Species: Homo sapiens
Database: Enrichr library LINCS L1000 Chem Pert
Set type: genes differentially expressed after treatment with a drug or compound
Resource: https://clue.io/

Up-regulated or higher (10):
- AGPAT1 (1-acylglycerol-3-phosphate O-acyltransferase 1)
- ARSD (arylsulfatase D)
- AURKA (aurora kinase A)
- C1QB (complement C1q B chain)
- CD86 (CD86 molecule)
- CD8A (CD8 subunit alpha)
- CLEC16A (C-type lectin domain containing 16A)
- CNOT4 (CCR4-NOT transcription complex subunit 4)
- GMFB (glia maturation factor beta)
- NUDCD3 (NudC domain containing 3)

Down-regulated or lower (32):
ADRB3, AFF1, AGER, APRT, BMP3, BRAP, CCL8, CD247, CHN2, CIZ1, CLEC7A, CLTA, CYTH1, DYNC1LI2, EHMT1, EIF5B, EPS15, GNG5, HBS1L, HDAC6, HPCAL4, ICAM3, ID3, NFX1, NPRL3,
PDZK1, PMPCA, PPAN, ST3GAL6, TCF12, TOP2A, XIST
